Organism: Homo sapiens
Source: Enrichr library Sciplex Drug Perturbation Signatures 2025
Set type: genes differentially expressed after treatment with a drug or compound
Resource: https://jaspar.elixir.no/

Up-regulated or higher (500):
PPP1R12B, SWI5, TSLIG1, SNX4, TNRC6B, DBF4, RUNX1, ABCB7, AGL, GATAD2A, COP1, TFR2, RAB11FIP3, COPB2, LPGAT1, STK38, RAB1A, RYR1, SOS2, SKA2, R3HDM2, PCBD2, KLHL8, HERC2, EIF1,
SOS1, DICER1, OLA1, SF1, FLNA, PMS1, RAB3GAP1, SOCS4, CEP95, OGFR, TSR1, ANAPC5, POLR3E, CNOT10, TYW1, POLDIP3, DLG1, FTO, MED15, SNX9, FLYWCH1, USP33, XPO1, KATNIP, SLC12A6,
PIGN, SBNO1, ANKRD11, ATAD2, ATRN, TBC1D5, CNNM2, DENND4C, YME1L1, RPL13A, THRB, NOSIP, EHMT1, ZNFX1, SLC3A2, HDAC3, ELF2, ZMYND8, PCNX4, SENP5, DSCAM, CHFR, AGPS, SDHB, SAP130,
DPP8, CENATAC, GNS, LARP1B, PTGS1, WDHD1, FDPS, LYPLA1, YEATS2, ADGRB3, SERPINH1, CLCN3, CLYBL, DTL, FBXO34, DRC8, RSRP1, CYTH3, NASP, ASAP1, FER, MAPK1, ACTR3B, GMNN, TLK1,
CABIN1, GMPS, MGAT5, UQCC6, MAP2K5, HS3ST3A1, ADAMTSL4, MTOR, MECP2, ABO, LOC112694756, RPS6KA2, PABIR2, RAB12, SUPT6H, BPTF, ITGA5, ZKSCAN1, WBP2, UBE2R2, CEP350, KDM7A, PRKCB, IARS1, ATP2B1,
EXOC3L2, ALDH1A2, ICE2, TENT4B, HUWE1, PMEPA1, TOP2B, MFHAS1, STAT5B, ZYG11B, IL16, SFSWAP, CCDC18, WWP1, ZBTB20, TUSC3, UQCRH, SERPINB6, YARS1, DHCR24, LRIF1, TSC22D4, DCAF16, GRIPAP1, SEC23IP,
ATP6V1E1, CPEB4, ASPM, PRPF40A, EPM2AIP1, ACTN4, NFATC3, DDX46, GP6, ARFGEF1, PHTF2, PITRM1, CLSPN, DBN1, MAD1L1, ELL2, RBFOX2, RPL4, SLC10A7, DHRS3, LPIN1, FANCL, NOP58, KDM2A, RORA,
BRD4, NSMCE1, VAMP8, LMNA, GCLM, GAB2, NUCKS1, TAOK3, ATP6V0A1, TCF7L2, MLLT10, COPB1, KLHL15, QPRT, PIH1D1, MAPKAP1, DMXL1, INO80, SDCCAG8, AEBP2, EEF2K, NUCB1, YIPF3, STK24, TP53,
WDR62, SMIM8, UBXN4, LIN28B, TNIK, GABPB1, EIF2S2, ELL, RC3H1, SEPTIN6, ACVR1, LYN, RAB3GAP2, PCMT1, EZH1, NAPG, GON4L, FOXK2, TFRC, ERP44, UBR3, RNASEH1, CEP76, USP3, ZBTB4,
UBAP1, NCOA6, ECHDC1, FNDC3A, GTF3C1, ARHGAP6, SLC6A4, RBM33, CAPZB, RPS6KC1, PRP4K, PPP2R5D, EAPP, PHKB, GNA11, STRBP, IQGAP1, FRMD3, RHAG, MTDH, MED12, GOLM2, PDIA4, USO1, COG5,
YIPF5, CARM1, HOMER2, CANX, DNAH14, ADD1, TMCC1, ANKRD23, PACS1, INTS7, UBE4B, PRKX, ZNF609, NF1, TBL1X, PMPCB, SNU13, ASCC3, PYGL, PCCA, PTTG1IP, BCL2L13, ABCB8, GMPR, CACYBP,
UBE2G2, ATF7IP2, GNPDA1, P2RX1, ADAMTS3, SLC35F5, ASXL2, NCOA1, ATL2, SRSF4, ZFPM1, YWHAQ, FYCO1, FBXL13, TXNRD1, CDKAL1, SOX6, SHTN1, ILRUN, SLC30A5, GPBP1L1, UPF3A, BLVRB, THADA, TET3,
SNX13, BAZ2B, WDR59, RNF4, SFTPA2, DIAPH1, ITGAV, DENND6A, ARID2, ACTG1, FOXP1, CLEC16A, PI4KB, INPP5F, CHST11, ANKLE2, CCDC47, KRIT1, IARS2, ACER3, KCNK1, TCF12, ZNF367, UPF3B, DCAF6,
RPS12, CREM, TXNL4A, RNGTT, FLNB, DIAPH3, KIF21A, WDR20, URI1, PUM1, LDHA, NCOA2, CHD9, SUMF2, PEAK1, PUDP, KLHL21, SUPV3L1, RIC1, DARS1, SFPQ, USP8, CEP78, SCAI, VPS41,
ESRRB, STIM1, PANK3, MBOAT1, SLC7A11, RBM6, RPLP0, TTLL7, ORC3, EPS15L1, EIF3H, USP32, MYO19, IMMP2L, KLHL20, CNOT4, EEIG1, HMGXB4, CARS1, KIDINS220, IMMP1L, NLK, PKN2, PTK2B, FASN,
CCDC112, PIM2, CLPX, SPC24, EDEM3, RERE, GNGT1, YIF1B, CSDE1, PRKCA, KSR1, PARD3, KMT2C, SRSF11, SLC13A3, NCAPG2, KCTD20, RTF1, MYDGF, MAML2, ZFPM2, F2RL3, DNAJC11, PPP3CB, DCTD,
SMYD3, RBMX, AARS1, NSD2, GOLPH3L, BUB1, LRRFIP1, TFPI, MED23, PI4KA, VPS13B, MBOAT2, CD2AP, TENT2, STAU1, NPRL3, FRS2, DHRS7B, ITGB1, EIF3A, AKR1A1, CUX1, STX6, HBE1, DCAF1,
MRPL41, SRBD1, DNPEP, ZMYM2, ARID1A, MYADM, SH3BGRL2, SAMD8, NECTIN2, MYO18A, ZFYVE16, RBM48, AZIN2, NETO2, AFG2A, GALNT11, TERF2IP, TAPT1, VEPH1, BCAT2, KAT6A, NUB1, XKR3, AK6, UBR1,
CHCHD3, CDH12, ANXA7, LIMK2, PKM, COX4I1, SEC31A, AKAP12, OPA3, MMAB, TDG, RAD51B, GORASP2, PHIP, CBR4, RBBP4, YARS2, SSH2, LDAH, NUP133, HNRNPM, RPS11, MPG, MRTFA, SERP1,
WDR41, KARS1, OTUD5, NPEPPS, GIGYF2, UFL1, ROCK1, MAP4K3, KDM2B, NFATC2IP, NLRP1, BLTP2, RFX7, WSB1, TANGO6, CFAP161, BCL2L1, ATG10, SLTM, NEDD4L, AP2B1, CUL4A, GPATCH8, CADM2, PDE7A

Down-regulated or lower (499):
ABHD18, ABHD2, ACAP2, ACIN1, ACSL4, ACSM3, ACTR2, ADAM17, ADCY7, ADGRE2, AFF1, AGO3, AHCYL2, AIG1, AK4, AKAP10, ALG13, ANGPT1, ANK1, ANKRD52, ANO6, ANP32B, ANTXR2, ANXA1, AP1G1,
AP3B1, APLP2, ARB2A, ARHGAP21, ARID1B, ARL5A, ARL6IP6, ARPC5, ATAD3B, ATF6, ATG7, ATL3, ATM, ATP13A3, ATP1A4, ATP2A2, ATP5F1B, ATP5MC2, AVL9, B4GALT5, BACH2, BAZ1A, BAZ1B, BCAS3, BMP2K,
BMPR2, BRAF, BRK1, BSG, BTRC, CA8, CALN1, CARD8, CBFA2T3, CCAR1, CCDC93, CCNL2, CCNY, CCT3, CCT4, CD164, CD55, CDC27, CDC42, CDCA2, CDCA8, CDK7, CDR2, CDYL, CEP192,
CEP83, CERS6, CFAP20DC, CHCHD10, CHCHD2, CHD4, CHEK2, CKB, CLINT1, CLOCK, CLSTN1, CLTCL1, CMSS1, CNKSR3, COMMD10, CORO1C, CPED1, CRKL, CRTC3, CSMD1, CTBP2, CYP20A1, CYRIB, DAZAP1, DCAF17,
DCAF7, DENND1A, DHFR, DHX36, DIP2A, DIP2B, DLGAP5, DMWD, DMXL2, DNAJC5, DNMT3B, DSTYK, DYNC1H1, EEIG2, EFTUD2, EGFL7, EGLN1, EIF2AK3, EIF3B, EIF4G1, EIF5AL1, ELOVL6, ENO1, ENOPH1, EP300,
EPB41, EPHB6, EPRS1, ERBIN, ETF1, ETFA, EVL, EXO1, EZH2, EZR, FAM13B, FAM168B, FANCI, FHIT, FKBP5, FOXK1, FRMD8, FRRS1, FTL, FUS, GABPB2, GABRG3, GART, GATAD2B, GIPR,
GLB1, GPHN, GRB2, GRIN2D, GSE1, GTF3C4, H2AC6, H2AZ2, H2BC8, H4C3, HCFC1, HDGF, HDLBP, HEATR5B, HECTD4, HEPH, HIVEP1, HNRNPA2B1, HNRNPC, HNRNPU, HOMER1, HPCAL1, HSP90AA1, HSP90B1, HSPA8,
HSPG2, IDI1, IFT88, IGF2BP2, ILF2, INIP, INSIG1, IPO9, ITCH, ITFG1, JARID2, KAT6B, KBTBD2, KCNQ5, KDM3B, KHSRP, KIF14, KIF18B, KIF20B, KIF5B, KLHDC10, KLHDC4, KMT2A, KNL1, KPNA4,
KRT8, LARS1, LBR, LCOR, LDLR, LEPROT, LONP1, LRBA, LRCH3, LRRC40, LRRC61, LRRC8B, LRRFIP2, LSM14A, MACF1, MAGT1, MAN1A1, MAN1A2, MAP1B, MAP3K14, MAP4, MAP4K5, MAPK8, MARCHF3, MARF1,
MBNL1, MCAM, MCM4, MCU, MED13, MEIOB, MFGE8, MICAL2, MICAL3, MICU2, MKLN1, MND1, MPZL1, MRPL13, MRPS35, MRTO4, MSL2, MTCL2, MTHFR, MTMR12, MUSK, MYH9, MYO1E, MYO3B, N4BP2L2,
NBEAL1, NEBL, NFAT5, NIBAN1, NKTR, NOL10, NPC1, NPM1, NPTN, NR1H2, NR6A1, NT5C2, NT5DC1, NUFIP2, NUP107, NUP153, NUP160, NUP210, NUP214, NUP98, ODF2, OSBPL3, OSBPL8, OTUD7B, OXR1,
P4HA1, P4HB, PABPC1, PABPC4, PARVB, PDZD8, PHACTR2, PHF14, PHF20, PHYKPL, PIBF1, PICALM, PIP4K2A, PIP5K1B, PITPNB, PJA2, PLBD2, PLCL1, PLD3, PLIN3, PLIN4, PLOD1, PNN, POGZ, POLE,
POLE2, POLR1A, POM121C, PPIB, PPIP5K1, PPIP5K2, PPM1E, PPM1F, PPP1R9B, PPP3CA, PPP4R2, PRAME, PRDX1, PRKAR2B, PRKDC, PROC, PRPF38B, PRPF6, PRR14L, PRRC2A, PRRC2C, PSMD5, PTBP3, PTGES2, PTPN1,
PTPRJ, PUM2, QKI, R3HDM1, RAB28, RAB6A, RAB7A, RABGAP1L, RACK1, RAD23B, RANBP9, RASSF3, RB1CC1, RBM15, RBM19, RBM20, RBM39, RBPJ, RDX, REEP3, RELN, REPS1, RESF1, REV3L, RFX1,
RFX2, RHOBTB3, RNASE3, RNASET2, RNPS1, RO60, RPL12, RPL15, RPL27A, RPL28, RPL38, RPRD1B, RPS18, RPS2, RPS24, RPS5, RPS8, RPSA, RREB1, RSBN1L, RUFY2, SACK1A, SAPCD2, SAR1B, SCAF8,
SCAP, SCARB1, SCFD2, SEC13, SEC24D, SEH1L, SELENOI, SENP7, SEPTIN7, SERBP1, SETD5, SF3B3, SGO2, SLC25A2, SLC25A21, SLC25A37, SLC30A6, SLC37A3, SLC39A11, SLC9A1, SMAD3, SMAD6, SMARCA4, SMARCC1, SMCHD1,
SND1, SNTB2, SNX14, SNX3, SOAT2, SON, SPIDR, SPRED2, SPTBN1, SQLE, SRPK1, SRRM2, SRSF10, SS18, SSBP3, SSR4, SSX2IP, ST8SIA6, STON2, STRIP2, STRN3, STXBP5, TAB2, TAF4, TANC2,
TBL1XR1, TBPL1, TBX18, TCF25, TCF3, TGOLN2, THEM4, THRAP3, THUMPD1, TIMP1, TM2D1, TMED2, TMEM164, TNFAIP8, TNKS, TNPO3, TNRC18, TPD52L1, TPM3, TPR, TRAF3, TRAPPC9, TRIM24, TRIM28, TRIM66,
TRIP11, TSC22D2, TSPAN14, TTC17, TTC28, TTC3, TTC7B, TUBGCP4, UBA6, UBAP2, UBE2O, UBN1, UBP1, UBR4, UBR5, UBTF, UEVLD, UGGT2, USP15, USP53, USP6NL, VCL, VKORC1L1, VMP1, VPS13D,
WAC, WDR33, WDR44, WDR70, WNT5B, WTAP, WWC2, WWOX, XYLB, YES1, YWHAE, YY1, ZC3HAV1, ZDHHC14, ZDHHC3, ZFAND3, ZNF292, ZNF431, ZNF518A, ZNF586, ZNF791, ZNF83, ZNRF2, ZYG11A

Gene set: K562 SRT3025 HCL 100NM 24H
